# Dux4 Recruits Cbp C-Terminus GSE78158 1

Organism: Homo sapiens
Source: Enrichr library RNAseq Automatic GEO Signatures Human
Set type: genes differentially expressed between conditions of a GEO RNA-seq study

Up-regulated or higher (250):
RAB27B, PABPC4L, PRAMEF14, PANX2, PHACTR4, KLF18, ST8SIA4, KIAA1217, TOPORS, CWC15, TLE4, PRPH2, ZNF608, ADAM7, TCF12, DAB2, MAML2, MCU, PRAMEF12, FLRT3, RBBP6, CDYL, SDC2, DIPK2A, B3GNT2,
MYLIP, COL3A1, SRSF8, RFPL4B, FAM13A, ZNF705A, MBNL2, EVA1A, CH25H, PRAMEF2, CDCA7L, PTPN21, ZSCAN5DP, CDKN2C, KLF5, MID1, SSU72L2, CLDN1, PTGFR, PCDH10, HBEGF, PCDH7, SNX16, GJA1, NXF1,
LRRC8B, SGTB, MIGA1, NUDT4, ZNF214, GPBAR1, SPTY2D1, FLRT2, OXR1, GALNTL6, GEM, FAM241A, UBL3, TRIM43, NCOA7, RND3, PRRG1, KCTD12, TOP1, ZIC1, MARCHF3, ZC2HC1C, KITLG, PRAMEF7, RP11-366M4.8,
PRAMEF1, NEDD4L, USP38, PLSCR1, CD68, HMGB2, SPATA13, ARID5B, PRAMEF8, TMCC3, FAM90A28P, CPEB4, HMGCR, SULT1B1, IFIT2, OR13C6P, RBMXL1, MTF2, RLF, GNG2, RBM7, SASH1, LRRC8C, DIS3, BAMBI,
PTGER4, PRELID3BP4, CCDC71L, SIM1, RP11-1396O13.13, KDM4E, PNP, NAMPT, SPRY2, VGLL2, TEC, TET2, ZNF217, FGF7, DUXA, CEBPD, TMEM100, RYBP, DTX3L, TNFAIP6, PSPN, GBP3, RLIG1, KLHL41, ZSCAN4,
SOX4, FOXA1, USP29, SSU72L4, TRAPPC6B, PRICKLE1, PLOD2, ZHX1, PHLDA1, MRPL49, PRELID3BP6, HSPB3, PDGFRA, EXOSC10, GNAI1, PEG10, PMAIP1, ENC1, STEAP2, RAB8B, RP11-554D14.4, ANKRD50, RORA, FAM90A27P, AVPI1,
PRSS23, MFSD11, LIFR, TRIM64FP, UGT2B28, GTF2F1, SIAH1, SUCO, C21orf91, LINC00680, ZNF654, GTF2B, RBM12B, IRX5, PCDH18, ZNF622, ARL4A, E2F7, RGS2, APPL1, POLR1B, ALDH9A1, HOXB9, RP11-321E2.13, RGS4,
BBS4, RAP2B, PARP9, NRBF2, EDNRB, SDCBP, ATP11B, CDKN2B, TNFRSF21, CDKL5, UBE2D1, METTL8, SLC12A2, IFI44, WDFY1, TBX18, ARHGAP12, STK38L, SLTM, TRIM64B, RHOBTB1, SAMD9L, SLC35D1, TENT5A, SGMS1,
AHR, IFIT3, DENND2C, NFYA, TRAF1, DCPH1, PTP4A1, ZXDB, CALCRL, RAPGEF2, ZNF365, PELO, AC010132.11, HIPK1, CTD-2557P19.4, KLHL15, IVNS1ABP, DBR1, FAM171B, PTPN2P2, HEY1, CHML, HOXB6, A1BG, DDX10,
BTG1, GNG11, RAB11FIP2, PELI1, TRIM43B, LMO4, ELAVL2, SERINC5, ARHGEF3, SLC40A1, AMACR, TNKS2, SHC4, ELOF1, EOMES, TRIM43CP, PLEKHM1, STAMBPL1, ZNF644, CLK1, IGSF9B, ZNF91, NDEL1, CLCN3, CBLB

Down-regulated or lower (250):
ZFP36L2, AMD1, IFFO2, LFNG, PHF13, MEX3B, PPIF, IER5L, SIX2, VEGFA, MAFG, LZTS2, SERTAD3, PHF23, DAPK3, ZNF555, CSRNP2, PRMT2IP, BRD1, UGCG, SETD1B, RARA, ERRFI1, BCL9L, SKIL,
ZNF48, TIMP3, DUSP4, ZFP36L1, BCAR1, JADE2, TOB2, NFKBIA, ERF, HSPA1B, SEMA4C, NOG, SGK1, AJUBA, BIRC3, SNAI2, EHD1, AMPD2, EPHA2, EIF1AD, CXXC5, ITPRIP, BCAR3, RUSC2, SEMA7A,
TIGD5, VEZF1, SLC38A2, ZFP36, DUSP1, FOSL1, FRMD6, AMOTL2, TRIM8, IER2, ADAMTS1, DIDO1, CDC42SE1, PPP1R9B, NEURL1B, HMOX1, ID2, ADNP, FHL3, MAFF, BHLHE40, MYOD1, CEBPB, SRF, BAG3,
CDC20, RUNDC1, POLR1G, STK40, ARHGAP23, MAT2A, ELF4, ID3, IP6K3, SOX12, SMIM3, TICAM1, MYC, MTSS2, WEE1, PDGFA, MTCL1, TGIF2, RGS3, CCN1, STC2, TRAF4, PLAU, SLC20A1, SIN3A,
ARID4A, JUN, KLF10, GADD45B, TNFRSF12A, ZBTB1, CDC42EP4, MTA2, MEX3A, MAP7D1, GPR3, SH3BP5L, IRF2BPL, CDC42EP1, SPINDOC, ATOH8, MIDN, ZNF12, IRF2BP2, SPRY4, ZNF646, GMEB2, PER1, SSH1, TWNK,
AHDC1, KLF6, CHST3, RIN2, GLIS2, CDC42EP3, DUSP5, IRX3, IFFO1, POM121, RCOR3, SMURF2, ACTC1, PRDM1, MEPCE, PLEKHO1, ZNF668, RTL10, DOK1, TNK2, CSF1, KLF16, CBX4, MSL1, FOSL2,
KRT80, CLCF1, AMIGO2, CDKN2D, CSRNP1, SRXN1, EDN1, PHC2, CCDC85B, IRF1, HTR1B, TEAD3, B3GNT5, KLF2, SIX1, PLEKHG3, BRPF1, GADD45A, MAP3K14, CCNF, ETS1, ZBTB2, ARID5A, CCN2, LRRC8A,
DNMBP, ADPRHL1, TSC22D3, CAPN15, MIDEAS, C11orf68, IRS1, CDCA8, ZMYND8, JPH2, LDLR, ZNFX1, PPP1R18, IER5, HERPUD1, DNAJB4, GEMIN4, CHST15, LSM11, FHL2, LZTS1, SLC31A2, KIF18B, TGIF1, SIX4,
ZNF250, DOK7, JUNB, SH2B3, SPSB1, PIM3, TRIM11, ZNF584, PPRC1, AEN, C2CD2L, IER3, IRS2, KLF9, NR2F1, F3, CCND1, LBH, SLC25A25, PPP1R15A, PHLDA3, JMJD6, PRKCD, NAB2, ZNF93,
TNFRSF1A, INTS5, PSRC1, TESK1, ID1, ZFTA, FJX1, ATXN7L3, ZNF526, ZNF579, DYRK2, RHOB, THSD1, PGF, CH507-42P11.8, ARHGEF2, PRR3, FZR1, FOXC2, TLNRD1, SOCS3, IL11, SLC7A6, REPIN1, THBS1

Study: GSE78158
